Set: Il10 KO mouse GSE39859 sample 1097
Species: Mus musculus
Database: Enrichr library Gene Perturbations from GEO
Study: GSE39859
Set type: genes differentially expressed after knockdown, knockout, mutation or overexpression of the named gene
Resource: http://www.ncbi.nlm.nih.gov/geo/

Up-regulated or higher (207):
1700086P04Rik, Grp, Aadac, Aatk, Abca8a, Abcb1a, Acsl3, Akr1b7, Amigo2, Ang, Ang2, Ang4, Ang3, Aoc3, Art3, Arxes2, Aspn, Bex1, Bex4, Bkgd, Ca2, Calb2, Calcb, Capsl, Cav1,
Ccdc106, Cdc20b, Celf3, Ces1d, Ces1g, Cfap144, Cfap57, Chga, Chgb, Cidea, Cidec, Cimap1b, Cipc, Clca1, Cldn8, Clps, Cnn1, Colec10, Cox7a1, Cpe, Cubn, Cyp2c29, Cyp2c40, Cyp2c55, Cyp3a44,
Cyp4b1, Dbp, Dpep1, Dpp10, Dusp26, Egfbp2, Entpd5, Fabp2, Fabp7, Fhl1, Fibin, Fmo5, Foxf2, Foxp2, Gal, Gal3st2, Gbe1, Gm11627, Gm14964, Gpc3, Gpr37l1, Gprasp2, Grem2, Gsdmc, Gsdmc2,
Gsdmc3, Gsta4, Gstk1, Guca2a, Hao2, Hkdc1, Hsbp1l1, Hsd17b2, Hspb8, Id4, Iftap, Il17d, Insl5, Kcna1, Kcna5, Kcne2, Kcnj8, Klk1, Klk1b1, Klk1b16, Klk1b21, Klk1b24, Klk1b3, Klk1b4, Klk1b5,
Klk1b8, Lmod1, Lrmda, Fez1, Mamdc2, Maob, Matcap2, Mest, Mfap3l, Mmd, Mptx1, Msrb2, Myl9, Nap1l5, Nat8l, Nceh1, Nefl, Nkd1, Nmu, Npy2r, Npy4r, Nr1d2, Nrtn, Nsg2, Nts,
Nudt11, Nxpe2, Pcdh17, Pcolce2, Pcp4, Pcp4l1, Pdlim3, Pdzrn4, Pgbd5, Plekhb1, Pln, Plscr1l1, Ccn3, Pnpla3, Popdc1, Popdc2, Ppara, Ppy, Prkg2, Prss23, Rab7b, Radx, Rasl11b, Resp18, Rgma,
Rgs5, Rit2, Rprm, S100b, S100g, Sbspon, Scg3, Scg5, Scgn, Scin, Sct, Selenbp1, Selenbp2, Serp2, Sis, Slc10a2, Slc16a11, Slc24a3, Slc2a4, Slc30a10, Slc35e3, Slitrk6, Smim48, Snap25, Sncg,
Sntg2, Sparcl1, Stk25, Stmn4, Stum, Sucnr1, Sult1a1, Sult1c2, Sult1d1, Sycn, Tagln, Tceal8, Tesc, Thrsp, Tmem35a, Tmprss5, Tph1, Tpm2, Tppp, Tppp3, Trnp1, Trpc3, Trpm6, Tspan2, Uchl1,
Ugdh, Ugt2b5, Vip, Vstm2l, Wfdc2, Wif1, Zcchc12

Down-regulated or lower (393):
Klhl6, Irf5, Ly9, Pimreg, H2-Eb1, Chrdl2, Tyrobp, Psmb8, Rnf125, Ifi47, Vcam1, Ctla2b, Cxcl2, Rac2, Zc3h12a, Myo1g, Socs3, Igkv14-111, Serpina3n, Slfnlnc, Irf8, Adam8, Speer3, Crlf2, Reg3g,
Dennd1c, Dmbt1, H2-Ab1, Lcp2, Mmp3, LOC544905, Mmp10, Reg3b, Il36a, Rtp4, Ly6d, Stx11, Ltf, Prl2a1, Psmb9, Stat1, Trim15, Irgm2, Cd38, Il1r2, Gm11545, Ctla2a, Myo1f, Fcmr, Tent5c,
Cxcl16, AI467606, AI747448, Igkv4-55, Igkv19-93, Il4ra, Plek, Arhgap30, 6330407A03Rik, Pla2g5, Hp, Ido1, Pigr, Clca1, Mmp13, Fcgr2b, Zbp1, Sprr2h, Slfn4, CLCA4, H2-Aa, Itgb7, S100a9, Dok3, Itgb2,
Pld4, Ccr2, C2, Cxcl1, Nrros, Ddit4, H2-DMa, Sash3, Slc16a3, Plcg2, Pilra, Smpdl3b, Lax1, Ifi44, Ifit1bl1, Igh-V7183, Hif1a, Slfn3, Fcgr1, Clec10a, Slc28a3, Igkv4-91, Icos, Ccr7, Slc11a1,
Hk3, H2-DMb2, Pou2af1, H2-DMb1, Ighv14-4, Ltb, Clca4a, Pla2g2d, Gna14, Lrg1, Nlrp10, Ms4a6b, Samhd1, Cd5l, H2-Q8, Cd52, Nfkbie, Chil3, C1ra, Il1b, Samsn1, Dnase1l3, Lair1, Zmynd15, Pla2g2a,
Ifi204, Gzmb, Il34, Ccl3, Inhbb, Prdm1, Slfn2, Bst1, Il4i1, C1s1, Ifng, Il18r1, Areg, Lck, Kcnq3, Apol7c, Tap2, Inpp5d, Icam1, Btla, Il10ra, Serpinb6b, Iigp1, Gbp4, P2ry10,
Mmp7, Il2rg, Clec4d, Chil4, Gzma, Il18bp, Cd40, Igkv3-4, Gbp3, Calhm6, Sval1, Ighg3, Msr1, Spp1, Stat2, Ptpn22, AF251705, Clec7a, Gbp2b, Cp, Dusp2, Lyz1, Cxcr6, Ncf4, Arg1,
Trim10, AW112010, Socs1, Pcsk9, Plet1, Mfap4, Ly6a, Slamf8, Mfsd2a, Lgals9, AI607873, Nckap1l, Mefv, Ltbp2, Sting1, Duoxa2, Ccr5, Acod1, L3mbtl2, Chrnb1, Ccn5, Tifa, Sh3bp2, Tap1, Ctse,
Nos2, Lyz2, Tbc1d10c, Mmp12, Slc15a3, Casp4, Aldh1l1, Trim30d, Lrrc4, Vpreb3, Marco, Pla1a, Ccdc88b, Pnpla7, H2-Oa, Ighm, Scart1, Gbp11, Klra2, Sp140l1, Igkv10-96, Pirb, Arhgap45, Cd79b, Celsr1,
Srgn, Bst2, Cd177, Cd274, Igkv9-120, Il10, Fcgr4, Steap4, Cd14, Sp140l2, Lcp1, Lyl1, S100a8, LOC672450, Ccl2, Usp18, Nat3, Ccl5, Igha, Ifit2, Ly6i, Hdc, Ms4a6d, Pilrb1, Adgrf1,
Snx10, Lypd8l, Batf2, Ms4a1, Fgr, Fcrla, Sprr1a, Clec4n, Igkv9-129, Ccl17, Plekhs1, Cxcr3, Pla2g7, Mzb1, Laptm5, Arhgdib, Cxcr5, Csf2rb2, Sfrp2, Ly6f, Clec4e, Cd48, Chi3l1, Retnlb, Clu,
Serpina3g, Tnip3, Clca2, Ighg, Bcl2a1c, Aqp4, Mpeg1, Bcl2a1b, Was, Igkv4-72, Tnfaip3, Trpm2, Il12rb1, Cxcl9, Derl3, Gpr171, Hoxa7, BC117090, Tnfrsf1b, Lpxn, Ccl20, Slpi, Tgtp1, Cd8b1, 5830428M24Rik,
Arhgap25, Muc4, Mmp8, Batf, Ly6c2, Ak4, Gbp2, Egr2, Ripk3, Cd74, H2-K1, Lyn, Aqp8, C4b, Igtp, Cpxm1, Gvin1, C1qb, Gbp8, Treml4, Cxcl3, Tnf, Tnfrsf4, Bcl2l15, Ccr6,
Trav3-3, Igkv13-84, LOC238440, Slc5a8, Ms4a6c, Pdcd1, Lox, Ptprc, Ly86, Cybb, Adm, Rasal3, Sirpa, Capg, Cxcl5, Itgal, Igh-V10, C3, Myl7, Fermt3, Fpr2, Fes, Ubd, Coro1a, Cd5,
Arhgef10l, Tnfaip2, Col1a1, Hvcn1, Aif1, Cd53, Ciita, Cxcl13, Iglc3, Map4k1, Wfdc18, Irf4, Sp110, Gbp6, Hk2, Gata3, Sorl1, Gbp7, Fcer1g, Lilrb4a, Igsf6, Tfrc, B2m, Il2rb, Sema7a,
Sell, Inhba, Rnase6, Tnfrsf13c, Serpina3f, Pla2g12b, Hcls1, Stra6, Nox1, Ccl4, Gbp5, 4921534H16Rik, AU020206, Ccl19, Lat, Cxcl10, Trim30a, Csf3r
